JARID2 (DataSet_03_137)
Homo sapiens, KnockTF

Method: differential expression after knockdown or knockout of a transcription factor or cofactor; direction is not given

Most changed genes, in the source's order (200):
IFITM3, ARHGAP22, AREG, IFITM1, BTG2, HLA-C, HERPUD1, ANXA6, H2BC9, CD9, OXA1L, HLA-DPA1, CST3, RGS2, TMEM123, TRPT1, ZNF675, A2M, WDCP, PLOD3, ZNF184, AKR1C3, SRPRA, PSMB8, DCTN1,
PLD3, RNF114, ITGA5, FLNA, LAPTM4A, COTL1, GSTP1, HBB, TFRC, TDRKH, TIMP3, ALDH2, LHFPL7, GLB1, MAF1, EBI3, MSN, WDFY4, DYNC1H1, PRNP, UQCRHL, TBX5, HECTD2, RPL10, PRB3,
PHB2, CYB5R3, RTCB, CCNG1, UBA1, SNAPC5, SLC51B, SLC39A1, DDX17, LAPTM4B, ERGIC3, CREG1, TARDBP, CBX1, TMEM14C, MUC16, IMPACT, MTNR1A, SH3BGRL, DDX39B, GAS6, STOM, C3, H2AC20, C12orf57,
TMEM109, TMX2, KRTAP19-1, CDC37, SEC16A, IGLL1, PRDX2, FSCN1, GRK7, NRDC, PKD1L3, GABARAP, NCSTN, MARK4, HADHA, LGALS3BP, EEF2, ACOXL, PGAM4, NIPSNAP1, BRI3, JUNB, CHST7, TUBG1, LY6E,
DPYSL3, MAGEA1, DEFB128, DNAJB1, TRIM28, LYZ, NSUN5, PLPP3, SPATC1L, RPL36, PTMS, QSOX1, TTC3, ADIPOR1, PRPF8, MAGI3, PDIA6, TBC1D14, CAV1, RSRC1, RNASE8, DHCR24, RCC2, PYGO1, NT5C1A,
GSC2, SF3B5, ILF2, PSMD3, TTC1, IGFBP7, TIPE1, UGT2B11, RAB3D, PPA1, COX5A, KLF7, FSTL1, H2AC13, TBCB, REG1A, ATP6AP2, ZNF835, ADGRB1, KRTAP20-2, MTCH1, OTOP2, SNX3, LASP1, NKX1-2,
MAGED2, SSX1, ARRDC5, PGRMC1, C17orf78, XAGE3, TXNRD1, KRTAP10-8, KISS1, FOXC2, COL6A1, NDFIP1, RPN2, MLEC, FIG4, CPB1, PPP2CA, KRTAP20-1, DNAJC12, GRIP2, ATP6V0C, CLSTN1, ADAMTS15, SSX7, DUSP1,
ZNF391, SST, TPM3, VPS54, VSTM5, OR9Q2, ACAA2, PMP22, POU3F3, NOLC1, PARD6A, PSMB7, DSN1, ZNF680, C15orf40, TFG, CDKN1A, CCT6A, KIAA1191, GOLM1, LOC650293, UGP2, COL1A1, SERPINE1, PRR4
